# Constitutive And Activity-Dependent Synaptic AMPA Receptor Delivery In HD CHDI114

Organism: Homo sapiens
Source: Enrichr library HDSigDB Human 2021
Set type: gene signatures collected for Huntington's disease research
Resource: https://www.hdinhd.org/

Genes (80):
- ACTB (actin beta)
- ACTG1 (actin gamma 1)
- AP2A1 (adaptor related protein complex 2 subunit alpha 1)
- AP2A2 (adaptor related protein complex 2 subunit alpha 2)
- AP2B1 (adaptor related protein complex 2 subunit beta 1)
- AP2M1 (adaptor related protein complex 2 subunit mu 1)
- AP2S1 (adaptor related protein complex 2 subunit sigma 1)
- CACNG2 (calcium voltage-gated channel auxiliary subunit gamma 2)
- CALM1 (calmodulin 1)
- CALM2 (calmodulin 2)
- CALM3 (calmodulin 3)
- CAMK2A (calcium/calmodulin dependent protein kinase II alpha)
- CAMK2B (calcium/calmodulin dependent protein kinase II beta)
- CAMK2D (calcium/calmodulin dependent protein kinase II delta)
- CAMK2G (calcium/calmodulin dependent protein kinase II gamma)
- CPLX1 (complexin 1)
- CPLX2 (complexin 2)
- DLG4 (discs large MAGUK scaffold protein 4)
- DLGAP1 (DLG associated protein 1)
- DNM2 (dynamin 2)
- DNM3 (dynamin 3)
- EPB41L1 (erythrocyte membrane protein band 4.1 like 1)
- EXOC4 (exocyst complex component 4)
- GRIA1 (glutamate ionotropic receptor AMPA type subunit 1)
- GRIA2 (glutamate ionotropic receptor AMPA type subunit 2)
- GRIA3 (glutamate ionotropic receptor AMPA type subunit 3)
- GRIA4 (glutamate ionotropic receptor AMPA type subunit 4)
- GRIN1 (glutamate ionotropic receptor NMDA type subunit 1)
- GRIN2A (glutamate ionotropic receptor NMDA type subunit 2A)
- GRIN2B (glutamate ionotropic receptor NMDA type subunit 2B)
- GRIN2C (glutamate ionotropic receptor NMDA type subunit 2C)
- GRIN2D (glutamate ionotropic receptor NMDA type subunit 2D)
- GRIP1 (glutamate receptor interacting protein 1)
- GRIPAP1 (GRIP1 associated protein 1)
- GUCY1A1 (guanylate cyclase 1 soluble subunit alpha 1)
- GUCY1A2 (guanylate cyclase 1 soluble subunit alpha 2)
- GUCY1B1 (guanylate cyclase 1 soluble subunit beta 1)
- GUCY1B2 (guanylate cyclase 1 soluble subunit beta 2 (pseudogene))
- HAP1 (huntingtin associated protein 1)
- HOMER1 (homer scaffold protein 1)
- HTT (huntingtin)
- KIF5A (kinesin family member 5A)
- KIF5B (kinesin family member 5B)
- KIF5C (kinesin family member 5C)
- MYO5A (myosin VA)
- MYO5B (myosin VB)
- NAPB (NSF attachment protein beta)
- NOS1 (nitric oxide synthase 1)
- NSF (N-ethylmaleimide sensitive factor, vesicle fusing ATPase)
- NSG1 (neuronal vesicle trafficking associated 1)
- PICK1 (protein interacting with PRKCA 1)
- PRKACA (protein kinase cAMP-activated catalytic subunit alpha)
- PRKACB (protein kinase cAMP-activated catalytic subunit beta)
- PRKCA (protein kinase C alpha)
- PRKCB (protein kinase C beta)
- PRKCD (protein kinase C delta)
- PRKCE (protein kinase C epsilon)
- PRKCG (protein kinase C gamma)
- PRKCH (protein kinase C eta)
- PRKCI (protein kinase C iota)
- PRKCQ (protein kinase C theta)
- PRKCZ (protein kinase C zeta)
- PRKD1 (protein kinase D1)
- PRKD2 (protein kinase D2)
- PRKD3 (protein kinase D3)
- PRKG2 (protein kinase cGMP-dependent 2)
- RAB11A (RAB11A, member RAS oncogene family)
- RAB11FIP2 (RAB11 family interacting protein 2)
- RAB4A (RAB4A, member RAS oncogene family)
- RAB4B (RAB4B, member RAS oncogene family)
- SHANK1 (SH3 and multiple ankyrin repeat domains 1)
- SHANK2 (SH3 and multiple ankyrin repeat domains 2)
- SHANK3 (SH3 and multiple ankyrin repeat domains 3)
- SNAP23 (synaptosome associated protein 23)
- SQSTM1 (sequestosome 1)
- STX12 (syntaxin 12)
- STX4 (syntaxin 4)
- USH1C (USH1 protein network component harmonin)
- VAMP2 (vesicle associated membrane protein 2)
- WRN (WRN RecQ like helicase)
